Organism: Rattus norvegicus
Source: Enrichr library DrugMatrix
Set type: genes differentially expressed in rat or human cells and tissues after a compound
Resource: https://ntp.niehs.nih.gov/drugmatrix/

Up-regulated or higher (284):
Acaa2, Adora3, Aif1, Akap4, Akr1a1, Akr7a3, Alb, Alpk3, Anapc2, Anxa5, Ap2m1, Apoa1, Arf4, Arfgap3, Arl8b, Asic3, Asxl1, Tat, Atf3, Atp5mc1, Atp5mc3, Atp6ap2, Atp6v1c1, B3gnt7, Bag3,
Banf1, Bcap31, Bzw1, C1qbp, C1ql2, C4bpb, Canx, Capg, Capn15, Capn9, Cavin3, Ccdc47, Ccl11, Ccl2, Ccl6, Ccng1, Cd14, Cd44, Cd53, Cd63, Cd74, Cdh1, Cdh17, Cdv3l1, Cfl1,
Cltc, Copa, Copb2, Cp, Creb1, Creld2, Cstb, Ctsl, Cxcl16, Cxcl9, Cycs, Cyp1a1, Dapk1, Ddx24, Dennd5a, Dnajb9, Dnajc3, Dnase2b, Dnpep, Dusp2, Eef1b2, Eif2s1, Eif2s2, Eif3g, Emc10,
Etf1, Exosc4, Faap24, Fcgr3a, Fkbp11, Flna, Fth1, G6pc1, Gabarap, Gadd45a, Gars1, Gc, Gdi2, Ghdc, Glod5, Gmppa, Gnpnat1, Gpnmb, Hbs1l, Hck, Herpud1, Hikeshi, Hmga2, Hmgn1, Hp,
Hprt1, Hspa5, Hspa8, Hspb8, Ibsp, Ifrd1, Inhbe, Irak1, Irf7, Irf9, Isyna1, Itih3, Itpa, Katnbl1, Kcna2, Kdelr2, Pnp, Klrb1a, Lcn2, Ldha, Leng9, Lgals3, Lgals3bp, LOC100910973, LOC690768,
Lypla2, Lyz2, Manba, Manf, Map2k1, Med1, Mgat3, Mgst1, Mogs, Mrpl17, Mrps5, Myd88, Nme2, Npm1, Nptxr, Nupr1, Oas1k, Odc1, Orm1, Os9, Ostf1, P4hb, Pacc1, Papss1, Pcbp1,
Pck1, Pdia3, Pdia4, Perp, Pgam1, Pgap6, Pip5k1c, Pkd2, Pklr, Plac8, Pld2, Plpp5, Pola2, Popdc2, Ppa1, Ppp1ca, Ppp2cb, Prdx1, Prps1, Psma4, Psma5, Psma6, Psmb10, Psmb3, Psmb9,
Psmc1, Psmd4, Psme1, Psme2, Ptpn7, Rab5if, Rack1, Rai14, Rbbp7, Rbis, Rbm25l1, Rbm8a, Rexo2, RGD1309362, RGD1561181, Ripk3, Rnaset2, Rpl10, Rpl10a, Rpl23, Rpl32, Rpl39, Rpl6, Rps10, Rps11,
Rps15, Rps17, Rps19, Rps20, Rps3a, Rps5, Rps6, Rps8, Rpsa, Rrp7a, Rsad2, RT1-Da, RT1-DMb, S100a4, Sars1, Scn4a, Sdcbp, Sdf2l1, Sec11a, Sec11c, Sec22b, Sec23b, Serp1, Serpina3n, Serpini2,
Shfl, Shmt2, Skap2, Slc3a2, Slc4a1, Slc7a12, Smad5, Smim14, Snrpel1, Sod1, Sod2, Spcs3, Spon2, Spp1, Srm, Ssr1, Ssr2, Ssr3, Stk10, Sub1, Swi5, Tacr1, Tagln2, Tceal9, Tcp1,
Tes, Timm23, Tln2, Tmed10, Tmed2, Tmed9, Tmem147, Tmem205, Tmem50a, Tnf, Tprg1l, Tpt1, Tram1, Trnt1, Tubb5, Tusc3, Txn1, Tyrobp, Ube2b, Ube2l6, Ufsp2, Use1, Uso1, Usp18, Usp2,
Vdac3, Vim, Vmp1, Vps51, Ybx3, Yipf5, Ywhag, Ywhah, Zwint

Down-regulated or lower (316):
Aadac, Aadat, Abat, Abcb11, Abcc6, Abhd14b, Abi1, Acaa1b, Acadm, Acads, Acadvl, Acly, Acox1, Acsl1, Acsl4, Acss2, Acy1, Adh1c, Adtrp, Agt, Ahcy, Akr1c14, Akr1d1, Alad, Aldh3a2,
Aldh6a1, Amacr, Amfr, Ang, Ankrd13c, Aox1, Apcs, Apoa2, Apoc1, Apoe, Asgr1, Asgr2, Atp5f1a, Atp5f1d, Atp5mf, Avpr1a, Azgp1, Baat, Babam2, Bckdhb, Bola1, Bsg, C3, C4bpa, Ca3,
Carhsp1, Cbs, Cd302, Cdo1, Cela1, Ces1c, Ces1e, CES5, Cfi, Chpt1, Clpx, Cmbl, Col18a1, Comt, Copz1, Cox7b, Cpb2, Cpn1, Cpt1a, Creg1, Crot, Csad, Cth, Ctsf, Cxcl12,
Cyb5a, Cyp2a2, Cyp2c11, Cyp2c6, Cyp2e1, Cyp3a18, Cyp3a23-3a1, Cyp4f6, Cyp51, Cyp7a1, Dcxr, Ddc, Decr1, Dgat2, Dhrs3, Dhtkd1, Dio1, Uox, Dpyd, Dpys, Dram2, Ebp, Ebpl, Echdc1, Echdc2,
Echs1, Ehhadh, Ei24, Ephx1, Ephx2, Esd, Etfb, F10, Fabp1, Fabp7, Fads1, Fads2, Fah, Fahd2a, Fasn, Fbxo9, Fcgrt, Fcna, Fetub, Fgb, Fmo1, Fmo5, Ftcd, Furin, Gamt,
Gck, Gckr, Gjb1, Gjd2, Glul, Glyatl2, Gnmt, Grhpr, Gsta2, Gstm1, Gsta3, Gstt3, Haao, Hacd2, Hacl1, Hadh, Hal, Hand1, Hebp1, Hexa, Hmgcr, Hmgcs1, Hpn, Hrg, Hsd17b10, Hsd17b12,
Hsd17b6, HSD3B, Htra1, Iah1, Idi1, Igfbp3, Isca2, Itih4, Ivd, Khk, Klkb1, Kynu, Lactb2, Lamtor1, Lamtor4, Lcat, Ldhal1, Lhpp, Lipc, LOC302085, Lrp1, Ltap1, Luc7l2, Lypla1, Macrod1,
Map2k5, Masp2, Mat1a, Mcee, Mdh2, Mgat4b, Micos10, Mif, Mpc1, Mpdu1, Mpst, Mrpl16, Msmo1, Msrb1, Mtarc1, Mtarc2, Mtch2, Mvd, Mvk, Napa, Ndufa3, Ndufb10, Ndufb5, Ndufb7, Ndufb8,
Ndufs7, Ndufv2, Nfe2l2, Nipsnap1, Nit2, Nlgn2, Nme3, Nr1h3, Nr1h4, Nrep, Nsdhl, Ntmt1, Nudt4, Osgin1, Otc, Pabir1, Pah, Pbld1, Pccb, Pebp1, Pecr, Pemt, Pgrmc1, Phb2, Pigl,
Pigr, Pkdcc, Plaat3, Plbd2, Plg, Pmvk, Pop5, Ppdpf, Ppp1r3c, Prdx4, Proc, Prodh2, Prph, Psma2, Psmg1, Pxmp2, Pxmp4, Rab17, Rab29, Rarres2, Rbp1, Rdh11, Retsat, RGD1564906, RGD1565157,
Rida, Rita1, Rnase4, Rnf128, Rnls, Rpl12, Samm50, Sar1b, Sc5d, Scp2, Sdc2, Sdhd, Selenbp1, Sephs2, Serpina11, Serpina3c, Serpina3m, Serpind1, Sert1, Sigmar1, Slc19a2, Slc22a1, Slc22a18, Slc22a7, Slc25a25,
Slc27a2, Slc38a3, Slc66a2, Slc6a13, Slco2b1, Snrnp25, Sparc, Spp2, Srd5a1, Ssna1, St3gal6, Stard10, Stmp1, Suclg1, Sult1a1, SULT1C1, Sult2a1, Tars1, Tbca, Timm10, Timm8a1, Tmed7, Tmem14c, Tmem150a, Tmem176a,
Tmem256, Tmem53, Tmem97, Trap1, Tsc22d1, Tsku, Tst, Txndc15, Ugp2, UGT1A6, Ugt2b15, Upb1, Vkorc1, Wbp1l, Zfp36l1

Set: Carbon Tetrachloride-1175 mg/kg in Corn Oil-Rat-Liver-1d
